# Crispr Non-Canonical Nucleosome Baf GSE129846 12

Organism: Mus musculus
Source: Enrichr library RNAseq Automatic GEO Signatures Mouse
Set type: genes differentially expressed between conditions of a GEO RNA-seq study

Up-regulated or higher (250):
Mrps10, Sec61g, Rpl13, Cars1, Pabpc4, S1pr3, Tnfrsf8, C9orf72, Hax1, Gatm, Pgk1, Lyar, Rplp1, Snrpa1, Snrpf, Eif4a-ps4, Amz2, Npr3, Impdh2, Zbtb32, Phgdh, Rpl7a, Slc26a10, Egr1, Atp5mf,
Uty, Aldh2, Eef1d, Mrpl23, Pkp2, Ruvbl1, Mthfd2, Myo10, Rpl26, Sdf4, Scamp1, Dnm1, Basp1, Selenbp1, Hnrnpa1, Erh, Smox, Jag2, Mthfd1, Armcx4, Slc3a2, Rpl10a-ps1, Spire1, Spp1, Rpl27a,
Gm10052, C1qbp, Syce2, Pfdn5, Kctd11, Perp, Pde7a, Noc2l, Rpl36, Rpl30, Pa2g4, Rabggtb, Epcip, Hspa5, Bcat1, Epn2, Ahi1, Il24, Rbm17, Lars1, Ppie, Rplp0, Il10, Hilpda, Nlgn2,
Rpl18a, Vldlr, Galk1, Rpl35, Ybx3, Rpl8, Cct5, Rbpj-ps3, Npm1, Smyd3, Epb41l2, Etfb, Nphs1, Ldhb, Atp5f1b, Ccl3, Rpsa, Rpl3, Galnt3, Noazfp, Ddit3, Nars1, Rpl36a-ps2, Rpl37rt, Aldh1l2,
Ddx1, Cct7, Psmb6, Egln3, Zfas1, Irf8, Gm28661, Ifng, Rps2, Psat1, Lonp1, Gfi1, Itm2a, Angptl2, Rpl35a, Lrp1, Klhl7, Ssrp1, Rpl10, Ttc39c, R3hcc1, Ran, Set, Sem1, Tbx21,
Cks2, Hmgn5, Slc25a5, Tes, Mt1, Gm7536, Fabp5, Rgs16, Mpc1, Park7, Rpl36al, Rpl36a, Slc7a5, Cpd, Mars1, Nap1l1, Vdac1, Hmgn1, Gem, Gm10275, Rhoq, Xpot, Gm15387, Odc1, Smyd2, Tgm2,
Plagl1, Eno2, Stoml2, Tg, Syp, Ddx3y, Tubb2b, Hspa9, Mcm5, Rps12l1, Adgrl1, Gm5148, Slc4a11, Nek6, Tars1, Supt3, Snrpg, Tubb6, Atr, U2af1, Slc7a1, Arhgef9, Asph, Ccl4, Rbpj,
Gars1, Adarb1, Pdap1, Shmt2, Nupr1, Acadvl, Rps18, Gm15500, Iars1, Mrto4, Rpl37, Eif2s2, Rps8, Las1l, Cnn3, Hk2, Pla2g12a, Gm29216, Eef1b2, Plxna3, Hspe1, Gipr, Sema7a, Rps26, Lta,
Ipo5, Tcp1, Sars1, Rplp2, Eif3c, Got1, Plek, Slc37a2, Fh1, Cox7b, Rps15a, Eef1g, Cox7a2, Cox17, Tomm20, Rpl21, Rps13, Myb, Aars1, Nphp3, Ncs1, Clpb, Rpl39, Ybx1, Mt2,
Adss1, Ptma, Rpl14-ps1, Fbl, Rpl31, Phf10, Rps29, Prelid3b, Penk, Bsg, Kdm5d, Pebp1, Atp5mc2, Fggy, Asns, Ptprs, Uap1, Timeless, Dmwd, Slc35d3, Ero1a, Grip2, Sod1, Slc44a1

Down-regulated or lower (249):
9930111J21Rik2, Aak1, Abhd2, Ablim1, Add3, AI467606, Akap13, Ankrd44, Arap2, Arhgap25, Arhgap31, Arhgap4, Arhgef11, Arhgef18, Arl4c, Atf7ip, Atp10d, Atp1b3, Atp8b4, Bcl2l11, Bin2, Btg2, Cacna1c, Cacnb1, Capn2,
Ccr2, Ccr5, Ccs, Cd2, Cd27, Cd48, Cd52, Cd8a, Cd8b1, Cdc25b, Cdc42se1, Cdipt, Cep85, Chd3, Cyth1, Dgka, Dnah7a, Dnah8, Dock2, Dock8, Dok2, Drc1, Dtx3l, Dusp7, E2f2,
Ecm1, Eeig1, Elf1, Epsti1, Ets1, Fam53b, Fli1, Flna, Foxo1, Foxp3, Frmd5, Fut8, Fyb1, Gata1, Gata3, Gbp2, Gbp2b, Gbp3, Gbp4, Gbp6, Gbp7, Gimap3, Glipr1, Gm12250, Gm26992,
Gm2a, Gm8797, Gna15, Gpd1l, Gpr146, Gpsm3, Gramd4, Grap2, Gvin-ps6, Gvin1, Gvin2, Gvin3, Gvin4, Gzma, Gzmc, H2-T24, H3f3c, Hipk2, Hsd11b1, Ifi203, Ifi206, Ifi208, Ifi209, Ifi27l2a, Ifi47,
Ifitm1, Ifitm3, Ifngr1, Ighd, Ighm, Igtp, Iigp1, Ikzf2, Il17ra, Il1rl1, Il2ra, Il2rg, Il6st, Inpp4b, Ipcef1, Iqgap2, Irf2, Irf9, Irgm1, Irgm2, Itga6, Itgae, Itgb3, Itgb7, Itih5,
Itpkb, Jak1, Jaml, Kat2b, Kat6a, Kbtbd11, Kif21b, Klf2, Klf3, Klrk1, L1cam, Lats2, Lbh, Lfng, Lrrc8a, Lrrc8c, Lsp1, Ltf, Ly6c1, Ly6e, Macf1, Map3k5, Mark2, Miga1, Mndal,
Ms4a4b, Ms4a6b, mt-Co2, Mtmr3, Mxd4, Myadm, Myo1f, Nfatc2, Nin, Nlrc5, Npc2, Nsd3, Oas3, Osbpl5, Osm, Pag1, Parp14, Pdcd4, Pde2a, Pglyrp2, Pik3r5, Pim1, Pnrc1, Ppm1h, Ppm1l,
Ppp1r18, Ppp1r9b, Prkcq, Ptpn9, Pygm, Rap1gap2, Rasa3, Rasgrp1, Rasgrp2, Rcbtb2, Rcsd1, Resf1, Rgs14, Rigi, Ripor2, Zfp36, Rnf213, Rpl15-ps3, S100a4, S100a6, S1pr1, S1pr4, Samd9l, Samhd1, Saraf,
Sell, Selplg, Serinc3, Setd1b, Sh2d3c, Sike1, Sla2, Slamf6, Slc12a6, Slc43a2, Slfn1, Slfn5, Slfn8, Socs2, Socs3, Sp100, Spn, Ssh2, Sting1, Stk10, Stk38, Sun2, Syt11, Tapbp, Tcp11l2,
Tgfbr2, Tgtp1, Tgtp2, Tlr1, Tmem64, Tnfrsf1b, Tnfrsf26, Tor1aip1, Trbc2, Trib2, Trim30a, Trim56, Tspoap1, Txnip, Uba7, Ube2h, Ube2l6, Vps13c, Vsir, Wdr82, Wnk1, Zbp1, Zbtb4, Zfp217

Study: GSE129846
